# BRD-K44227013_ponatinib_HA1E_24_h_3.33_um

Organism: Homo sapiens
Source: Harmonizome dataset LINCS L1000 CMAP Signatures of Differentially Expressed Genes for Small Molecules
Set type: small molecule perturbation
Association: gene-small molecule associations by differential expression of gene following small molecule perturbation
Measurement: gene expression by L1000 assay

Increased expression (96):
1060P11.3, APLP2, ASCL1, ASNS, ASS1, ATF4, BEX3, CARS1, CASP1, CBS, CCNG2, CDH3, CHAC1, CHN1, COL11A1, CYB5A, CYP51A1, DCLK1, DDIT4, DDR1, DHCR24, DHCR7, EAPP, EIF4B, EXPH5,
FBN2, FDFT1, FMO1, FOLR1, GAS1, GSE1, HMGCR, HMGCS1, HNMT, ID1, ID2, IDH1, KLF11, KRT7, LBH, LIMCH1, LZTFL1, MAGI2, MME, MSMO1, MTHFD2, MUC1, NARS1, NEBL, NEFL,
NNMT, NNT, NR1H2, NTS, NUPR1, OLFML2A, P4HTM, PBX1, PCGF2, PCK2, PELI2, PHGDH, PIK3C2B, PIM1, PIR, PLAAT3, PPL, PSAT1, PSPH, PTGIS, PTN, R3HDM2, RARRES2, RBBP4, RBBP8,
RTN3, SCD, SCG5, SCNN1A, SCPEP1, SEMA5A, SERF2, SH3YL1, SHMT2, SLC38A1, SLC3A2, SLC7A11, SYNE2, TCTN1, TKT, TMT1A, TRIB2, TSC22D3, TSPAN6, TXNRD1, ZNF532

Decreased expression (70):
- IGHM (immunoglobulin heavy constant mu)
- SLC16A3 (solute carrier family 16 member 3)
- MOK (MOK protein kinase)
- VSIG4 (V-set and immunoglobulin domain containing 4)
- COL6A2 (collagen type VI alpha 2 chain)
- UCHL3 (ubiquitin C-terminal hydrolase L3)
- HSPH1 (heat shock protein family H (Hsp110) member 1)
- VEGFC (vascular endothelial growth factor C)
- PNP (purine nucleoside phosphorylase)
- PRKCH (protein kinase C eta)
- BNIP3 (BCL2 interacting protein 3)
- CXCL5 (C-X-C motif chemokine ligand 5)
- TGM2 (transglutaminase 2)
- MYO10 (myosin X)
- ALDH1A3 (aldehyde dehydrogenase 1 family member A3)
- FABP5 (fatty acid binding protein 5)
- CD74 (CD74 molecule)
- TUBA4A (tubulin alpha 4a)
- LAMC2 (laminin subunit gamma 2)
- TGFBR2 (transforming growth factor beta receptor 2)
- ARHGDIB (Rho GDP dissociation inhibitor beta)
- SERPINE1 (serpin family E member 1)
- KRT10 (keratin 10)
- EIF4G1 (eukaryotic translation initiation factor 4 gamma 1)
- PAX8 (paired box 8)
- NDRG1 (N-myc downstream regulated 1)
- SPRR3 (small proline rich protein 3)
- FNDC3A (fibronectin type III domain containing 3A)
- SPRR1B (small proline rich protein 1B)
- PRSS2 (serine protease 2)
- ADAM28 (ADAM metallopeptidase domain 28)
- IER3 (immediate early response 3)
- SPON1 (spondin 1)
- ELK3 (ETS transcription factor ELK3)
- SPRR1A (small proline rich protein 1A)
- SRGN (serglycin)
- CORO1A (coronin 1A)
- GLIPR1 (GLI pathogenesis related 1)
- BZW2 (basic leucine zipper and W2 domains 2)
- JCHAIN (joining chain of multimeric IgA and IgM)
- LAPTM5 (lysosomal protein transmembrane 5)
- PLOD2 (procollagen-lysine,2-oxoglutarate 5-dioxygenase 2)
- CXCL8 (C-X-C motif chemokine ligand 8)
- MMP7 (matrix metallopeptidase 7)
- EFHD2 (EF-hand domain family member D2)
- PLAU (plasminogen activator, urokinase)
- F2RL1 (F2R like trypsin receptor 1)
- ITGAV (integrin subunit alpha V)
- TF (transferrin)
- FGFR3 (fibroblast growth factor receptor 3)
- TUBB3 (tubulin beta 3 class III)
- ASPH (aspartate beta-hydroxylase)
- UBE2E3 (ubiquitin conjugating enzyme E2 E3)
- MLLT11 (MLLT11 transcription factor 7 cofactor)
- PRRC2C (proline rich coiled-coil 2C)
- NOP2 (NOP2 nucleolar protein)
- SLC35F2 (solute carrier family 35 member F2)
- TSPAN13 (tetraspanin 13)
- CCND1 (cyclin D1)
- COL6A1 (collagen type VI alpha 1 chain)
- DCBLD2 (discoidin, CUB and LCCL domain containing 2)
- PLA2G2A (phospholipase A2 group IIA)
- LCN2 (lipocalin 2)
- RRP12 (ribosomal RNA processing 12 homolog)
- FOSL1 (FOS like 1, AP-1 transcription factor subunit)
- FKBP11 (FKBP prolyl isomerase 11)
- PDZRN3 (PDZ domain containing ring finger 3)
- PSME4 (proteasome activator subunit 4)
- EPHB2 (EPH receptor B2)
- HOMER2 (homer scaffold protein 2)
